CPC016 A375 6H-ro 31-8220 mesylate-10.0
Homo sapiens, Enrichr library LINCS L1000 Chem Pert

Set type: genes differentially expressed after treatment with a drug or compound
Resource: https://clue.io/

Up-regulated or higher (83):
ABCE1, ADCK2, ADCY9, AGER, AHCYL2, ANXA2P1, ANXA2P2, APMAP, ATOSB, ATP2B1, BBIP1, C1orf56, CADM4, CALHM2, CAND1, CCDC7, CCL4, CD44, CDC14B, CGA, COCH, DCAF11, DLEC1, DOCK6, DYNC1LI2,
E4F1, ELL, ENPP1, ESS2, FOSL1, GNG5, HLA-DRA, ID3, ID4, IER3IP1, IFNW1, IL17RC, IL22RA1, ITGB3, ITIH4, ITSN1, KARS1, KCNA3, KIF22, KRT85, LAP3, LHFPL6, LILRA6, LIMCH1, LOC220594,
LPCAT4, MACO1, MAPRE3, MSX1, MTMR1, NEU2, NOS2, NOTCH2, NPAS2, NPY, NQO2, NR2F6, NR4A3, NRIP3, OLFML2B, ORAI2, PPFIBP2, PPIA, PPP2R5D, RIPOR1, SHTN1, TCF12, TFCP2, TM4SF1, TMEM156,
TMEM230, UBAP2L, UTP14A, WFDC8, WSB1, XPO6, YRDC, ZNF821

Down-regulated or lower (170):
ABCA6, ABCF1, ACAA1, ADAM10, ADAM23, ADAMTS2, ADCY10, ADH5, AHR, AKAP13, ALDH6A1, ALOX12, ALX3, AMACR, AMDHD2, ANGPTL2, ANKRD55, ANO2, AQP1, ARHGAP25, ARHGAP32, ARHGAP44, ARL1, ARL4D, ARPC2,
ARSL, ASMTL-AS1, ASPH, ATP2C1, ATP8B4, ATXN7L1, AUH, AURKA, BCR, BHLHE40, BSPRY, BTG3, CA4, CADM4, CALCA, CALM1, CALML4, CASP3, CASP6, CBR3, CCDC33, CCHCR1, CCL5, CCN2, CCND3,
CCT8, CD59, CD63, CD84, CD86, CD8A, CENPC, CHIC2, CLPTM1, CNPPD1, COL4A6, COL9A2, COPS7A, CPD, CRB1, CREBL2, CRYGC, CTF1, CTNNA3, CTRL, CYBB, CYLD, CYP27B1, CYP7B1, DARS1,
DAXX, DCAF8, DCTD, DDX3X, DEPDC5, DHRS2, DMAC2L, DNAJC1, DNAL4, DOC2B, DOK5, DPP6, EDNRB, EED, EGFR, EIF2B1, EML3, EPO, ERAP1, ESPL1, EXOC3, FAM149A, FAM149B1, FBXO5, FCER1G,
FDFT1, FGFR2, FKBP4, FLOT1, FOXA2, FOXC2, FOXG1, FTCD, FUBP3, GAPDH, GFER, GJB1, GLI2, GNA12, GOSR1, GRB10, GRIN2C, GYPA, GZMB, HADHA, HAND2, HCG4, HCG4B, HDAC6, HEG1,
HFE, HIKESHI, HLA-C, HLA-E, HROB, HSD17B11, HSPH1, HTATSF1, ICAM1, IQGAP1, ITFG2, JADE2, JMJD6, JPT2, KAT6A, KIF14, KLHL21, LDLRAD4, MAPKAPK2, METRN, MTERF3, NNT, NOP16, NOSIP, OSGIN1,
PAPPA2, PCM1, PHGDH, PIK3R3, PPAT, PRPF31, PSIP1, PSMD2, PTK2B, RAB3GAP1, RECK, SESN1, SFN, SGCB, SH3BP5, SLC75A1, STAT5B, SYNGR3, WASHC5, ZNF586
